# ANAPC15

Organism: Homo sapiens
Source: CM4AI KOLF21J CRISPRi Gene Perturbation Atlas, Harmonizome

Up-regulated genes (328):
ABCA9, ABCG4, ABITRAM, ABLIM2, ACBD4, ACBD7, ACP4, ACSM1, ACVRL1, ADAM29, ADCK5, ADGRD1, ADIRF, AGMO, AKAP3, AKR1C1, AMER3, ANK2, ANKRD42, ANKRD62, ANKRD65, ANO8, AQP4, ARHGAP20, ARRDC2,
ARSD, ASB2, ATG9B, ATP2B2, AUNIP, BAHCC1, BAIAP3, BTBD19, BTN3A1, C11orf86, C19orf44, C1orf105, C1orf87, C1QTNF12, C1QTNF9B, C5orf63, C9orf50, CALY, CAMK2N2, CARMIL3, CARS1, CASR, CATSPER4, CCDC42, CCDC62,
CCDC78, CCL2, CCL5, CCN3, CD4, CD5, CEACAM8, CFAP144, CFAP299, CFAP47, CFAP54, CHCT1, CHRM4, CHRNA1, CHRNB2, CIST1, CLDN18, CLDN5, CLDN9, CLTRN, CNNM1, CNOT4, COG6, COL11A2, COL17A1,
CPHXL, CREG2, CRYBB3, CRYGB, CSMD3, CTRB1, CTRL, CXCR5, CYP19A1, CYP2S1, CYP3A7, DAPL1, DCAF12L1, DEMA1, DGKQ, DLK1, DNAH6, DNAI1, DNTTIP1, DOK3, DOK7, DRC1, DUOXA1, DYDC1, EBF3,
ECM1, ECT2L, EEF1E1, EEF2K, EFNA3, EFNA4, ELF4, ELMO3, EMC9, EPHX4, ERMARD, EXOC3L4, FAM216B, FAM222A, FAR1, FCGR2B, FOSL1, FXYD3, GABRR2, GALNT9, GBP6, GCK, GFI1B, GGNBP2, GLIPR1L1,
GNG10, GPN2, GYPB, H1-6, H3C14, HBA1, HDC, HGD, HID1, HJV, HNF1B, HPGDS, HYAL1, HYI, IGFBPL1, IGFL3, IL18, IQCC, IRF7, ITGA11, KCNA2, KCNIP2, KCNJ9, KDM8, KLK11,
KNG1, LAIR1, LDHC, LHX6, LINC02798, LMNA, LOC124903233, LRRC25, LRRC32, LRRC66, MAP2K4, MATCAP2, MESP2, MEX3A, MGAM, MMP19, MOGAT3, MPPED1, MPZL3, MST1, MTX2, MUC20, MYH2, MYH3, MYO3B,
NCAN, NEURL3, NIBAN3, NKAIN2, NKPD1, NKX6-2, NLRP7, NME5, NOTO, NOXRED1, NPIPB7, NPPC, NPTXR, NR1H4, NR2F2, NRN1L, NUDT17, NUTM1, NWD1, NXNL2, ODAPH, OOSP3, OR2AG1, OR6A2, OR9Q1,
OSBPL7, PARVA, PATE2, PAX9, PCDH12, PCDHB10, PCDHB12, PCDHGA10, PCDHGA12, PCDHGA6, PCDHGB5, PCGF1, PCMTD1, PDZD11, PFN4, PGGHG, PGM5, PLAC1, PLSCR2, PMP22, PRB4, PRDM6, PREP, PRH1-TAS2R14, PRH2,
PRODH, PRRC2C, PRRG2, PRSS35, PSMA6, PTGER1, PTGS1, PYROXD2, QSOX1, RASSF10, RASSF2, RBM24, RCC2, RDH16, REEP6, RERGL, RHOJ, RHOV, RILP, RRH, S100A1, SAP25, SARNP, SBSPON, SCIMP,
SCML1, SCN10A, SCN7A, SDR16C5, SFTPD, SHISA4, SHOX2, SIDT1, SKAP1, SLC12A5, SLC17A6, SLC23A1, SLC26A3, SLC35F1, SLC39A4, SLC5A2, SMCO2, SMG9, SMIM18, SMKR1, SOSTDC1, SOX10, SOX21, SPATA31H1, SPDYE6,
SPEF2, SPMIP8, STAB2, STARD5, STPG4, SULT1A2, SUSD2, TAS2R41, TBX15, TCEA3, TCIRG1, TGFB3, THRA, TICAM2, TIGD2, TIGD4, TLR5, TMC8, TMEM106A, TMEM171, TMEM82, TMEM86A, TMPRSS6, TNFSF18, TOB1,
TOX2, TP53INP2, TP63, TRAM1L1, TRIL, TRPM1, TTLL10, TUBA4B, U2AF1, UPK3B, VDR, VENTX, VTCN1, VWA7, WDR13, WDR35, WNT9A, ZBTB12, ZFP92, ZGLP1, ZMYND12, ZNF233, ZNF524, ZNF572, ZNF597,
ZNF780B, ZNF835, ZPBP
